Gene set: BRD-K02708799_GSK-1059615_MCF7_24_h_1.11_um
Species: Homo sapiens
Database: Harmonizome dataset LINCS L1000 CMAP Signatures of Differentially Expressed Genes for Small Molecules
Set type: small molecule perturbation
Association: gene-small molecule associations by differential expression of gene following small molecule perturbation
Measurement: gene expression by L1000 assay

Increased expression (297):
1060P11.3, ABCB1, ABCG1, ACKR3, ADCY1, ADGRG6, ALDH1A1, AMDHD2, AMOTL2, ANKRD10, ANO1, ANXA4, APOD, APPBP2, ARMCX1, ASPN, ATP9A, BASP1, BCL6, BEX1, BIRC2, BNIP3L, BTG1, C14orf132, C1S,
CAMK2N1, CAMLG, CAV1, CBX7, CCDC28A, CCL18, CCN2, CCN3, CCNG2, CD163, CD24, CD44, CD55, CDK19, CDK5RAP3, CELF2, CLU, COLEC12, CRELD2, CTDSP2, CTSK, CXADR, CXCL10, CXCL13, CXCL9,
CYBRD1, DARS1, DCLK1, DCN, DDIT4, DDX17, DEFB1, DEPP1, DEPTOR, DNAJC12, DNMBP, DSP, DUSP1, DUSP5, ECHDC2, EFEMP1, EFNA1, EGFR, EGR1, EIF2S3, EIF4B, ENPP1, ERBB3, ESR1, FAXDC2,
FGFR2, FGG, FHL2, FLNB, FN1, FOS, FOXO4, GABRP, GATA3, GLUD1, GNB5, GOLGA8A, GOLGA8B, GPNMB, GPRC5A, GRB7, GRN, GSN, GSTM3, H2AC25, H2AC6, HBP1, HLA-E, HMOX1, HNMT,
HSD17B11, HSPA13, HSPA2, ICA1, IFI27, IFI44L, IFI6, IFIT3, IFITM1, IGBP1, IGF1R, IGFBP7, IGKC, IGL, IMPDH2, IRS2, ITGB5, JCHAIN, KLF11, KLF9, KRT14, KRT19, KRT23, LAMA3, LEPR,
LETMD1, LTA4H, LUM, LXN, LYN, MAFB, MAFF, MAGED2, MAN2A1, MAP2K5, MARCHF6, MARCHF8, MARF1, MATN2, MBTPS1, MFAP5, MKRN1, MMP7, MSRB2, MT1E, MT1F, MT1G, MT1H, MT1HL1, MT1X,
MT2A, MTA1, MTUS1, MX1, MX2, MXI1, MXRA5, MYC, MYLK, MYO5C, MYOF, N4BP2L1, N4BP2L2, NAP1L1, NBR1, NEFL, NEK3, NFATC4, NFKBIA, NID1, NOP53, NR4A2, NRIP1, NUPR1, OGT,
OLFM4, OSR2, P4HTM, PALLD, PAN2, PCMTD2, PDCD4, PDZK1IP1, PERP, PIK3CA, PIK3IP1, PIP, PKP4, PLEKHA5, PNRC1, PPBP, PPIC, PPP1R3C, PROM1, PRUNE2, PSD3, PTPN6, PYCARD, PYGL, QARS,
QKI, QPCT, RAI2, RAPGEF2, RB1CC1, RBM8A, RBPJ, RELB, RETREG2, RFX5, RHOQ, RIN2, RNASE4, RND3, RNMT, RPL15, RPL22, RPL31, RPS14P3, RRP12, RSAD2, RSL1D1, RSRP1, S100P, SAT1,
SCGB1D2, SCGB2A2, SCUBE2, SELENOP, SERPINB9, SERPINF1, SERPING1, SFRP4, SGK1, SH3BGRL, SH3YL1, SIK1, SLC1A1, SLC2A10, SLC38A1, SLC39A6, SLC7A1, SMAD3, SNHG32, SOX4, SPARC, SPINK2, SPINT2, SPOCK1, SQSTM1,
SRD5A1, SRGN, SRPX, SRRM2, ST6GAL1, STAT1, STC2, SVIL, SYT1, TACSTD2, TBC1D16, TBC1D4, TBC1D8, TBX3, TFAP2A, TFAP2B, TFF1, TFPI2, TGIF1, TNFSF10, TNNT1, TNS3, TP53, TPP1, TRIM8,
TSPAN4, TTC3, TUFT1, TXNIP, VCAM1, VCAN, VDAC1, VIM, VTCN1, WDR45, WDTC1, WSB1, XIST, YBX3, YME1L1, YPEL5, ZBTB18, ZBTB35, ZBTB38, ZFP36L2, ZNF331, ZNF91

Decreased expression (184):
ACAT2, ACOT7, AGT, AK1, AKR1B10, AKR1C1, AKR1C2, ALDH3A1, ANGPT1, ARHGDIB, ASCL1, ATP6V0E2, AURKA, BAX, BBOX1, BCHE, BZW2, C3, C6orf62, C7, CA12, CALM1, CCNB2, CCNE2, CD200,
CD34, CD58, CDC20, CDC25A, CDC42, CDC6, CDK1, CGRRF1, CHORDC1, CHST2, CKAP4, CLIC3, CLIC5, CMC2, COL9A3, CORO1A, COTL1, CRIP2, CRKL, CSRP2, CSTA, CXCL8, CYP1A1, DBI, DCXR,
DEGS1, DHCR24, DHCR7, DHRS2, DLC1, DLEU1, DNM1L, EFNB2, EIF5, ENC1, ENO1, FABP5, FABP7, FADS2, FAH, FASN, FERMT2, FH, FOLR1, GABPB1, GALE, GCLM, GGH, GHR, GINS2,
GLRX2, GPM6B, GPRC5B, GPX2, GRWD1, GSTA4, GTF2A2, H2AX, H2BC12, H2BC8, HAPLN1, HEY1, HIGD1A, HLA-DQA1, HLA-DQB1, HMGCS1, HMGN3, HSPA8, HSPB8, IDI1, ISOC1, ITGAE, KIF14, KPNA2, LGALS1,
LMO4, LRRC17, LTF, MAGEA12, MAGEA3, MAGEA6, MALL, MBOAT7, MCM10, ME1, MICAL2, MOB4, MRPL19, MRTO4, MSMO1, MYBL1, NACC2, NAT1, NES, NHERF1, NME1, NQO1, ODC1, P2RX5, PBK,
PCK1, PDGFC, PDLIM1, PEA15, PFN2, PGC, PHLDA2, PIR, PITX1, PLAC8, PODXL, POLR2L, POU4F1, PRKCH, PRSS3, PSMA1, PSMD11, PXMP2, RBP1, REG1A, RGS4, RPS4Y1, S100A2, S100A8, S100A9,
SCRG1, SERPINA1, SFN, SHC1, SKP2, SLC1A3, SLC25A14, SLC25A4, SLC35A3, SLC4A4, SLC7A11, SMYD2, SNRNP25, SPON1, SRSF2, SST, STK17A, STRA13, TFRC, TIGAR, TMEM100, TMEM176A, TNNC1, TPM1, TPM4,
TPPP3, TPSAB1, TPSB2, TUBB6, UBE2S, UCHL3, UFD1, VGLL4, ZIC1
